Organism: Homo sapiens
Source: Enrichr library RNAseq Automatic GEO Signatures Human
Set type: genes differentially expressed between conditions of a GEO RNA-seq study

Up-regulated or higher (250):
ACADVL, ACSL5, ACTB, ACTG1, ACTN1, ACTN4, ADSL, AHNAK, ANP32A, ANTXR1, ANXA2, AP2M1, APEX1, ARHGAP23, ARHGDIA, ATP5F1B, AXL, B4GALT5, BAG1, BHLHE40, BLTP2, BOP1, C1QBP, CACYBP, CAD,
CAPNS1, CAPZB, CCN1, CCN2, CCN5, CCND1, CCT2, CCT3, CCT6A, CCT7, CD274, CDC123, CDC37, CDC42EP4, CDH2, CDKN1A, CEBPD, CEMIP2, CFL1, CHD1L, CIZ1, CLPTM1, COL4A2, COL6A1, COL7A1,
COTL1, COXFA4L2, CPNE1, CPT1A, DBN1, DBNL, DCTN1, DDIT4, DHX9, DNMBP, DPYSL3, DUSP1, DUSP6, DYNC1H1, DYNC2I2, EBNA1BP2, EFTUD2, EIF4G1, EIF5A, ENO1, EPHA2, ESYT1, FKBP4, FLII, FLNA,
FLNB, FMNL2, FNDC3B, GADD45B, GPRC5A, HEG1, HGS, HK1, HK2, HMGA1, HNRNPAB, HNRNPD, HNRNPDL, HNRNPK, HNRNPM, HNRNPU, HSP90AB1, HSPD1, ID1, IER3, IER5, IGFBP3, ILF3, IRAK1, ITGA2,
ITGA3, ITGA6, ITGB4, JUN, JUNB, KHDRBS1, KIF1C, KIRREL1, KRT7, KRT8, KRT80, KRT86, L1CAM, LARP1, LASP1, LDHA, LGALS1, LMNB2, LRP5, M6PR, MAFK, MAP4K4, MCAM, MCL1, MET,
MIF, MPRIP, MSN, MT-ND1, MT-ND2, MT-ND3, MTA1, MYC, MYH9, MYOF, NASP, NDRG1, NIBAN2, NOC2L, NUCLEOLIN, NUP188, OAS1, ODC1, OSBP2, OTUD1, PES1, PFKP, PFN1, PFN2, PGAM1,
PGK1, PHGDH, PICALM, PIM1, PKM, PLEC, PLP2, PLS3, PLXNB2, PODXL, POFUT1, POLD2, PPP1R14B, PPP1R15B, PPP1R18, PRKCA, PRKDC, PRMT1, PRMT5, PRNP, PRPF8, PSAT1, PSMA7, PSMB4, PSMC3,
PSMD1, PSMD14, PSMD2, PSME3, PTBP1, PTDSS1, PYGL, RAB11B, RAD21, RAN, RANBP1, RAP1B, RPS6KA4, RUSC2, RUVBL1, S100A10, S100A11, S100A16, SERPINE2, SF3B3, SGK1, SLC16A3, SLC20A1, SLC23A2, SLC38A2,
SLC39A6, SLC4A2, SLC7A5, SMARCC1, SMOC1, SOCS3, SPTAN1, SPTBN1, SRM, SRSF1, SRSF3, STAT6, STIP1, STOML2, TAGLN2, TARDBP, TARS1, TBC1D9B, TCP1, TFRC, TGFBI, TIMELESS, TIMP1, TMSB4X, TNFRSF12A,
TNFRSF21, TOMM40, TOP1, TPI1, TPM3, TPM4, TRIB1, TSC22D1, TUBA1B, TUBA4A, TUBB, UBA1, USP11, VCL, VEGFA, VIM, WARS1, WDR1, WWC3, XRCC5, XRN2, YAP1, YWHAQ, ZFP36, ZMIZ2

Down-regulated or lower (250):
SREBF2 PPIF PRC1 TRAM1 LGALS3BP JUP GOLT1B TMT1A MAGED2 RRM2 STEAP4 MGST1 TKT MT-ND4L MYO1B GNAS SCARB2 ATP1A1 NUCB2 RCAN1 NHS LITAF FOSL1 AHCYL1 CALB1
ELK4 GANAB PRTG RAP1GAP2 BACH1 SEC23A ADAM9 COL15A1 NAGA ST3GAL4 COPB2 PYCR1 TXNRD1 B2M SND1 FAM8A1 PHLDA1 LANCL1 EPG5 ARL5B PTAR1 ASAP2 ACSL3 SEPTIN2 SOD2
LAMB1 BRWD3 EIF3E ADGRG3 ASPH CXCL8 HSPA5 IGF1R SEC31A TSC22D2 ARCN1 PGM3 BASP1 STAT1 CTC-295J13.3 SAR1A YIPF6 SEC62 TMED3 FBN2 SPAG5 SURF4 NPNT SSR3 MCTP2
NUFIP2 TPX2 PCSK9 SEC13 TBX3 TP53BP2 SH3PXD2B HMGCS1 ABL2 YTHDF3 RLIM HYOU1 SQSTM1 CD46 CCNI ADAMTSL4 NEDD4 RGS2 PPIB SAT1 TRIO PDIA6 MANF SERP1 EEF2
CCL2 PDIA3 EREG ANXA1 ALPK2 AP000769.1 DDX3X IDI1 SEC24A KYNU ZNF146 MT-ND4 FOSB PNPLA2 MFSD12 COPB1 CHMP1B EIF4A2 EHD1 RSRC2 CPS1 HSPG2 HSP90B1 PEG10 UBE2S
NFKBIZ TMEM167A CYP51A1 UQCRB TMED9 KLF6 ARL4A UBALD2 BIRC3 COPG1 IKBIP RIMKLB TMED7 CCPG1 TFPI USP36 COL12A1 HMG20B DNASE1L1 CCDC85B CPD NCCRP1 CD55 TMEM263 SLC12A7
GABARAPL1 CXCL3 LRP11 PTEN S100P RB1CC1 GNS GPX4 HEXIM1 CEP350 LAMA5 AKR1C3 CHML NNMT SLC25A6 LUM CPM FASN ITGB8 FDFT1 RPL4 GOLM1 PINK1 IGSF8 CREB3L2
FTL LRATD2 MKI67 SLC39A7 LMAN1 ANLN MT-CO1 MORF4L2 UBE2H SSR2 LAMC1 DDX5 STS EPHX1 UFM1 RASAL2 SCCPDH GADD45A EEIG1 USP43 HDLBP KIF5B IMPA2 GRN AKAP13
SEC22B H1-0 CALR VAT1 ZBTB38 TNFAIP3 SRRM2 DIO2 INHBA LIFR PDIA4 KDELR2 CKB CALU GOLGA4 WDR26 TTC3 IL6 TK1 F3 H2AJ P4HB CD59 KRT17 RND3
TMEM214 C3 PER1 P4HA1 SYNE1 KDELR3 ALPP USO1 XBP1 CTSB TMED2 NIPBL PNN PRSS56 EML2 SRPRA SCD CENPF ARF4 CCL20 GPC1 PPT1 RIOK3 LRRC59 DUSP16

Set: Alpha Amanitin Sorbs2-Depleted Control-Treated GSE101595 1
Study: GSE101595
